CPC006 A549 24H-4-demethoxydaunorubicin hydrochloride (65)-0.08
Homo sapiens, Enrichr library LINCS L1000 Chem Pert

Set type: genes differentially expressed after treatment with a drug or compound
Resource: https://clue.io/

Up-regulated or higher (83):
ABCB6, AHR, AMHR2, APOE, ARL4A, ARMC6, ASB4, ASPN, ATN1, BIN3-IT1, CA3, CA4, CAMK2B, CAPZA2, CASC3, CCDC177, CCHCR1, CD4, CDC40, CDH3, CDH8, CEP83, CFLAR, CLDND1, CLEC10A,
CNOT1, CNOT4, CNPPD1, COL4A1, CREBBP, CRHR2, CYLD, DCTD, DDIT4, DGCR6L, DNAI2, DTX2, DUSP22, EI24, ELAVL2, ELOVL6, ENC1, EPRS1, ESR1, ETV2, FBLN1, FBXO24, FOXC2, FOXM1, GDF10,
GNL3L, HAVCR1, HDAC6, HECTD4, HEXB, HLF, HLTF, HRC, IL21R, LHCGR, LINC01565, LOXL1, NOL3, NOP14-AS1, NR1H2, NSUN5, P4HA2, P4HTM, PHGDH, PKP3, PLPBP, PSMB10, RAD50, RASGRF1, RTN3,
STAC, STXBP1, TATDN2, TCERG1, TP53, UBQLN2, VAMP3, WSB1

Down-regulated or lower (115):
EED, PSME2, HLA-B, ATP5MJ, IL1B, FERMT2, APPBP2, TFDP1, AKR1C1, COA1, GABRG2, ACOT13, WASF3, GFI1B, ANXA5, ARMC8, GORASP2, RPN1, ASB1, ADRB3, GPX7, CACNB1, BAHD1, CES3, C2CD2,
CENPA, ADAM5, CLDN9, HROB, FGF18, PRB1, BTN3A1, LAGE3, BDH2, ACTA1, ATG3, ARHGAP25, FOLH1, CDKL5, BAD, GPATCH3, ELMO1, NGRN, ARSB, H2AC8, DEGS1, DAXX, H2AZ2, ADGRE3, FAM234B,
GPR25, GK, ATP6V1D, EGFR, LSR, TIMM17B, CD86, CD84, ARHGEF40, CALU, AJAP1, ATP6AP2, GJB5, PLEKHH3, ITGB3, AQP1, DHX9, AMIGO2, NR2F6, CNTLN, ERLIN1, JMJD6, CIB2, ADGRB1, NPBWR2,
BABAM2, GNAS, STAT5B, ACTB, PMPCA, ST3GAL6, ATP6V0A1, FMO2, ADAMTS7, PNLIPRP2, DCAKD, CACNA2D1, EPS8, GPRASP3, COL5A1, NENF, FUBP1, PAFAH1B3, MYL9, APAF1, COL4A6, PTPRC, DUSP3, AMH, ARHGDIB,
CDH18, NALF2, DLGAP5, FGFR2, ANKRD36BP2, GNB3, ZC2HC1C, HOOK2, FRAT2, GUCY1A2, CYP2D6, CD47, NTRK2, DBN1, FRAT1
